# CRCGN017_MCF10A.WT.HP_24H:N07

Organism: Homo sapiens
Source: Harmonizome dataset Carcinogenome Chemical Perturbation Carcinogenicity Signatures
Set type: small molecule perturbation
Association: gene-small molecule perturbation associations by differential expression of gene following small molecule perturbation
Measurement: gene expression by L1000 assay

ethylbenzene 100.3 um perturbation at 24 h in MCF10A.WT.HP (Carcinogenome)

Increased expression (21):
DDX42, GPER1, SLC37A4, INPP4B, UGDH, GARRE1, NPIPA6, PPP2R5E, FIS1, FBXO11, KIT, SRC, TMEM176B, HAAO, TMEM176A, DCAF13, OLFML2B, UBAC1, WIF1, CDH11, TRAPPC6A

Decreased expression (18):
- DSG2 (desmoglein 2)
- ITGAE (integrin subunit alpha E)
- ECH1 (enoyl-CoA hydratase 1)
- BAG3 (BAG cochaperone 3)
- SNX7 (sorting nexin 7)
- PMM2 (phosphomannomutase 2)
- SNCA (synuclein alpha)
- HAT1 (histone acetyltransferase 1)
- PHKA1 (phosphorylase kinase regulatory subunit alpha 1)
- STXBP2 (syntaxin binding protein 2)
- UQCR10 (ubiquinol-cytochrome c reductase, complex III subunit X)
- RPA3 (replication protein A3)
- MTERF3 (mitochondrial transcription termination factor 3)
- HS2ST1 (heparan sulfate 2-O-sulfotransferase 1)
- P2RX5 (purinergic receptor P2X 5)
- SLC35B1 (solute carrier family 35 member B1)
- PLEKHB1 (pleckstrin homology domain containing B1)
- SORBS3 (sorbin and SH3 domain containing 3)
